astemizole
Homo sapiens, Harmonizome dataset LINCS L1000 CMAP Chemical Perturbation Consensus Signatures

Set type: small molecule perturbation
Association: gene-small molecule associations by differential expression of gene following small molecule perturbation
Measurement: gene expression by L1000 assay

Increased expression (1):
HSPA8
